GSE110935 Norm-vs-CysticFibrosis Hs Islet
Homo sapiens, Enrichr library Diabetes Perturbations GEO 2022

Study: GSE110935
Set type: genes differentially expressed in disease samples or models against controls
Resource: https://appyters.maayanlab.cloud/#/Gene_Expression_T2D_Signatures

Up-regulated or higher (180):
AADAC, ACSM1, ADAM21, ALB, AMBN, AMTN, AMY2A, ANPEP, APLN, ARSI, ATP4A, BCL2L2-PABPN1, BIVM-ERCC5, BMF, BRS3, CABS1, CBLC, CCDC116, CCER2, CEL, CELA2A, CELA2B, CELA3A, CELA3B, CERS3,
CFTR, CHAD, CHRND, CHRNG, CLDN1, CLDN20, CLEC2L, CLPS, CLPSL1, COL1A1, COL26A1, CPA1, CPA2, CPB1, CRLF1, CRP, CSN3, CST2, CTRB1, CTRB2, CTRL, CUZD1, CXCL17, CYS1, DEFB1,
DIRAS1, DRC11, ECEL1, EGF, EIF4EBP1, F8A3, FGFBP1, FOXS1, GCHFR, GDF15, GJB1, GNB3, GNG3, GOLGA8H, GOLGA8Q, GP2, GRIN2D, GSTA1, GSTA2, GSTT2, HABP2, HCN4, HKDC1, HOXC4, HSPE1-MOB4,
HTR3A, IGFALS, IL22RA1, IL24, INHA, ITGB6, KCNC1, KLHL41, KLK1, KPNA7, KRT12, KRT23, KRT5, KRT7, KRTAP10-3, KRTAP12-4, LAD1, LARGE2, LCN2, LENG8, LINGO1, LOXL4, MMP1, MMP10, MMP15,
MMP7, MROH5, MUC13, MUC7, MYH1, MYZAP, NEURL3, NPNT, NXPH4, ODAM, OGFOD2, OLFM4, OR52R1, OR52W1, P2RX2, PDIA2, PDZK1IP1, PEMT, PI15, PLA2G1B, PLCZ1, PLIN1, PLIN4, PNLIP, PNLIPRP1,
PNLIPRP2, PRSS1, PRSS2, PRSS3, PSAT1, PTGDR, PYCR1, RAC3, RAMP1, RASL12, RBPJL, REG1A, REG1B, REG3A, REG3G, RHOV, RPSA2, SAMD10, SAP25, SERINC2, SERPINA3, SERPINA4, SERPINA5, SERPINI2, SH3BP1,
SLC6A1, SMIM1, SMOC1, SOWAHB, SPINK1, SPOCK1, SPP1, SRXN1, ST20-MTHFS, STH, SYCN, SYNGR4, TACSTD2, TBC1D3B, TBC1D3I, TGFA, TH, TIPE2, TMEM240, TMEM52, TMPRSS5, TP73, TPBGL, TRPV6, TSPAN15,
TSPO2, TUBA3D, WDR86, ZNF534, ZNF98
